# EPHB4 knockdown 96h A549

Organism: Homo sapiens
Source: Enrichr library L1000 Kinase and GPCR Perturbations
Set type: genes differentially expressed after knockdown, knockout, mutation or overexpression of the named gene
Resource: https://clue.io/

Up-regulated or higher (300):
ERICH1, ELSPBP1, CHRNB4, PI4KB, TONSL, SPRING1, BCO1, TRMT1, MYC, TUBGCP4, CLCN6, MTF1, B3GALT5, SPATA31C2, GRIA1, NEU2, CNOT4, MPIG6B, SDK2, PSG11, NEURL1, BRD4, TRAF6, FOXC2, ZNF324,
NOL8, ZNF174, TNNT2, VPS26C, PDGFB, ADAMTS8, RAB7A, VPS33A, KPNA3, EXTL1, ANKRD40CL, SCAND2P, NOL10, TULP1, IL26, PGK2, FGF23, HOXA7, RPS24, ZNF821, ZSCAN2, DDX49, GSG1, LOC729799, RGS6,
CSF2, SEZ6L, PIWIL2, PPP4R2, PCDHGA11, PPFIA3, DUX4L8, BTRC, ZNF576, EPS15L1, CRCP, GHR, GRIN2B, SSTR5, MIEF1, CDK5R2, CLN8, PSME3, CPLANE2, SMIM7, NR1I2, MLLT10, TRIM3, CDH20, NOP14,
MAU2, CA1, STMN3, HSD17B3, BORCS8, PHKG2, SIX5, MRPS12, CADM4, TMSB10, KPNA6, ADAMTSL2, CACNA1F, SLC9A2, KLF12, LOC100134713, TSPO2, NF2, ZPR1P1, ZNF460, OTOF, GLYR1, TAF9, TRIM58, C14ORF56,
URB1, SH2B1, ZSCAN32, RELA, FOXN2, SPATA2, ULBP1, SP2, RNPS1, KIF25-AS1, AGFG2, OR7E19P, SCIN, PCDHA10, NOS2, DCAF13, GAGE1, PPP4R4, ASIC4, HMHB1, MAPK11, STEEP1, ZMYM5, MAFK, HS3ST3B1,
HMGN5, CCDC181, GAS8-AS1, CRX, MPP2, LOC202181, SLC26A3, PLEKHA6, ABL2, LOC440792, LHX5, PBOV1, UNC13A, DLGAP2, SFSWAP, DDX19A, GPATCH8, HTR1E, GNL3L, SUGP1, MMP16, ZNF787, SOS2, ACHE, DCAKD,
E2F2, AANAT, ZNF23, KRT3, LIN37, MAPK8IP1, EDN2, THRA, PPP2CB, DHX34, DGKE, OPA3, TIMM8A, LRRN2, HCG4B, PLCE1, OPRD1, KCNC2, PPRC1, HIF1AN, SIN3B, JAK3, R3HCC1L, GNAT1, GIPR,
GRK4, ZXDB, ZC3H15, KLHL35, PKDREJ, SMNDC1, CD5L, HCG4, BAZ2A, WNT6, TIAL1, COA7, REPS1, XPO4, SLC13A2, TLX2, DLC1, SPRYD7, TLX1, MYF5, SLC4A1AP, CRYBG2, TAL1, PHLPP2, ADCYAP1R1,
ITGB1, UNC5C, SDHB, ZNF484, DHX29, RUNDC3A, EXTL3, NRXN2, RASGRP2, ADAMTS20, TAF5L, CASP2, PRKN, ZNF549, GRM8, HPS1, IL9, LOC441601, DPP6, DHDDS, MCFD2, KIAA1549L, ANGPT4, UMPS, KIDINS220,
NKX2-5, CSNK1G1, MTNR1B, FKRP, GRIK1, KCNK10, XIAP, PKD2L2, RAPSN, SLC22A17, TRIM10, ADGRB3, KLHL1, LHCGR, SLC9A3, ZNF668, PTPN21, RRN3P1, LINC02249, HCRT, ADRA1A, H2AC15, HERC2P3, RREB1, OSBP2,
RUNX1, SLC6A2, NPY2R, H4C8, SRRT, KCNQ2, HUWE1, TBC1D13, STK4, ZZEF1, VPS13B, DENND2A, RASAL2, CACNA1B, GYPE, KXD1, MIR622, LOC646934, SYT5, PHOX2A, NAA60, EXOG, ANO2, CAPN11, CCDC85C,
PDE6A, CRYBA2, RBM19, MIP, EBNA1BP2, PMS2P4, OBSCN, SRF, NDUFAF5, PDX1, EIF4G2, APC, LSM12, DR1, SRSF4, AP4S1, IL3, GOSR2, LRRC19, CIITA, GDNF, NUFIP1, CC2D1A, KLRG1, GPR45

Down-regulated or lower (300):
ABCD4, ACADS, ACKR2, ACRV1, ADRB1, AGA, AGRN, AKAP6, ANP32CP, ANXA7, ARSF, ASF1B, ATAD5, ATP11A, ATRN, ATXN2L, BCKDHB, BMP8A, BMP8B, BRD7P3, BRF1, BTC, BUB1, C1orf159, CACNA1I,
CAMKK2, CASR, CBR1, CCDC30, CCHCR1, CCL16, CCNB2, CDC25C, CDK2, CDKL2, CDT1, CEMP1, CHAF1A, CHAF1B, CHAT, CHIA, CHMP4A, CIC, CMKLR1, CNGB3, CPT2, CREBL2, CST8, CYP2A7P1, DBT,
DLK2, DLX6, DMC1, DMXL1, DNAJB12, DTNB, DUS2, E2F1, ECE1, EGOT, EIF4EBP2, ERBB3, ESPL1, ETAA1, EXOC6B, EXOSC7, FAM153A, FAM174B, FAN1, FANCA, FASTKD5, FGF16, FOXH1, FSTL4, FUBP1,
FURIN, GABARAPL3, GABRA6, GAD2, GALK1, GALT, GCHFR, GJA1, GJD2, GLRA2, GOLGA2P5, GP6, GPR52, GSN-AS1, GSTM1, GTSE1, H1-3, H1-6, H2AC17, H2AP, H4C2, H4C6, HAUS5, HFE, HJURP,
HMGCL, HNF1A, HNRNPA1, HNRNPU, HOXD9, HRH2, HSD17B8, HTR6, IFT27, IGH, IGSF9B, IL21, IL23A, INE1, INO80D, INTS3, KCNA2, KCNA4, KDM4D, KIF20B, KIF24, KLHDC2, KLHL22, KNTC1, KRT81,
KRTAP5-9, LAMA4, LENEP, LIM2, LINC00652, LOC100131825, LOC100287483, LOC400084, LPGAT1, LRRC20, LRRC3, LRRC40, LRRC75B, MADCAM1, MAPK4, MBD3, MC2R, MCMBP, MED14, MFAP3, MINAR1, MIR600HG, MOSPD2, MTMR8, MTO1,
MXD3, NAA80, NAALADL1, NADK, NAGA, NAGLU, NCAPG, NDUFA2, NEIL3, NFU1, NIPAL3, NLRX1, NOS1, NPAT, NPFFR1, NPHP4, NPRL2, NRP2, NSUN7, OPRL1, OR12D2, OR1A1, OR1D2, OR1F2P, PARP16,
PBX2, PCNA, PDS5A, PFKL, PHF2, PIDD1, PIGO, PIN4, PLA2G6, PLK4, PLXNB1, PML, POLG, POT1, POU3F1, PRAMEF11, PRCP, PREX2, PRKG2, PRRX2, PRSS1, PRY, PSME1, QTGAL, RAB27A,
RAB3D, RABL3, RAD51, RARB, RECQL4, RECQL5, RERE, RFC1, RGS12, RGSL1, RIBC2, RPGRIP1L, RPL13P5, RPL27, RPL37, RPL4, RPL41, RPL5, RPL7A, RPL8, RPL9, RPLP0, RPLP1, RPN1, RPS12,
RPS29, RPS3A, RPS4X, RPS6, RTEL1, RUNX2, RWDD2A, S100A5, SAA3P, SCCPDH, SCN5A, SEMA3F, SEMA4G, SHBG, SIRPB1, SIRT5, SIVA1, SLC12A4, SLC12A5, SLC14A2, SLC19A4P, SLC24A1, SLC25A14, SLC30A9, SLC66A3,
SNED1, SNTB2, SNX6, SRPX2, ST7L, STAMBP, STEAP4, STUB1, TASL, TCP10L3, TEDAR, TEX264, TEX28, TFAP4, TFDP3, TGIF2, THSD4, THTPA, TIMELESS, TKFC, TMC7, TMEM94, TOP3A, TRAIP, TRMT1L,
TROAP, TRPC7, TSPY1, TTC12, TTC33, TXNDC9, UFL1, ULK4, UPK3A, USP22, VAV1, VEGFB, VPS54, WDHD1, WSCD2, XRCC6, ZCCHC14, ZIC4, ZKSCAN3, ZMIZ2, ZNF335, ZNF613, ZNF614, ZNF639, ZSCAN12
